Organism: Homo sapiens
Source: Enrichr library LINCS L1000 Chem Pert
Set type: genes differentially expressed after treatment with a drug or compound
Resource: https://clue.io/

Up-regulated or higher (140):
FNBP1, IGHM, GZMK, C1orf56, MAN2B1, JUN, POLD4, MPC2, MNAT1, DICER1, ETHE1, C5, HADHA, IFT122, PKP3, ISG20, TMEM94, ANKRD12, CEP68, AAK1, ARHGDIA, LINC00115, ACTL7A, CCNF, DBNDD1,
GATA3, HLTF, TMEM267, ATP2B2, HSP90B1, AGRN, CLEC16A, TPM1, CLU, RNF34, PTK2B, C6orf62, PLS1, CSF2RA, SPATA6, ERGIC3, APOL5, CFAP410, TMEM258, ARHGEF6, CDH6, FRS3, DCTN5, RAD54L2, ENSA,
THAP11, QTGAL, ABAT, DYNC1LI2, CCND2, AP2S1, MIA2, LOXL1, DVL1, NCKAP1, CD84, HSD17B11, MEAK7, CENPC, GLOD4, TCF3, MELK, AURKA, LMF2, BSPRY, CCL25, DHRS7, DHX9, DCAF10, EPN2,
HBEGF, CHST5, GDI2, CASP8, STIMATE, RAP2A, MAPKAPK5-AS1, CYP2W1, AKR1A1, CSF1, OSER1, HSPH1, CBLL1, PRB1, ABHD2, SPACA9, ASRGL1, EDA, CYP1A2, MYO1F, ACP1, MCOLN1, NREP, INVS, ACTN2,
PGGHG, CLN3, ZNF586, DIAPH2-AS1, POLG2, EDEM3, UBE2L6, CD81, AIF1, RITA1, CDHR1, ABR, EP300, PMVK, RPA2, CCDC144A, PRKAG2, GPD2, GID8, HEATR1, ITSN2, DUSP26, IDH2, ITGB4, DCUN1D4,
CNTN1, EPAS1, MVB12B, ATP11B, BTNL2, BBLN, DECR2, PHGDH, CRTAP, AMZ2, MTCL1, MIIP, DSG2, ERLIN1, ADISSP

Down-regulated or lower (78):
- DYRK1B (dual specificity tyrosine phosphorylation regulated kinase 1B)
- PRDM2 (PR/SET domain 2)
- KIAA0319L (KIAA0319 like)
- OXA1L (OXA1L mitochondrial inner membrane insertase)
- LCK (LCK proto-oncogene, Src family tyrosine kinase)
- PPP1R7 (protein phosphatase 1 regulatory subunit 7)
- HSPA13 (heat shock protein family A (Hsp70) member 13)
- APPBP2 (amyloid beta precursor protein binding protein 2)
- RAB4A (RAB4A, member RAS oncogene family)
- DYRK1A (dual specificity tyrosine phosphorylation regulated kinase 1A)
- CA14 (carbonic anhydrase 14)
- BCKDHB (branched chain keto acid dehydrogenase E1 subunit beta)
- PPID (peptidylprolyl isomerase D)
- FDFT1 (farnesyl-diphosphate farnesyltransferase 1)
- POP4 (POP4 ribonuclease P/MRP subunit)
- NALF2 (NALCN channel auxiliary factor 2)
- ATN1 (atrophin 1)
- ADAMTS7 (ADAM metallopeptidase with thrombospondin type 1 motif 7)
- GP2 (glycoprotein 2)
- PTPN21 (protein tyrosine phosphatase non-receptor type 21)
- ANO10 (anoctamin 10)
- RAC2 (Rac family small GTPase 2)
- ENTREP3 (endosomal transmembrane epsin interactor 3)
- JADE2 (jade family PHD finger 2)
- GABBR2 (gamma-aminobutyric acid type B receptor subunit 2)
- HTATSF1 (HIV-1 Tat specific factor 1)
- HIP1R (huntingtin interacting protein 1 related)
- ATP9A (ATPase phospholipid transporting 9A)
- DPYSL4 (dihydropyrimidinase like 4)
- IFNA14 (interferon alpha 14)
- TAX1BP3 (Tax1 binding protein 3)
- PSD4 (pleckstrin and Sec7 domain containing 4)
- H2BC8 (H2B clustered histone 8)
- BDH2 (3-hydroxybutyrate dehydrogenase 2)
- CA4 (carbonic anhydrase 4)
- CCL5 (C-C motif chemokine ligand 5)
- ECPAS (Ecm29 proteasome adaptor and scaffold)
- BCAR3 (BCAR3 adaptor protein, NSP family member)
- DYNC1LI2 (dynein cytoplasmic 1 light intermediate chain 2)
- CD47 (CD47 molecule)
- BMP3 (bone morphogenetic protein 3)
- CARMIL1 (capping protein regulator and myosin 1 linker 1)
- CALU (calumenin)
- CHIC2 (cysteine rich hydrophobic domain 2)
- ZNHIT6 (zinc finger HIT-type containing 6)
- HCCS (holocytochrome c synthase)
- KRIT1 (KRIT1 ankyrin repeat containing)
- GFAP (glial fibrillary acidic protein)
- BBS4 (Bardet-Biedl syndrome 4)
- NTRK2 (neurotrophic receptor tyrosine kinase 2)
- ZNF787 (zinc finger protein 787)
- NUP188 (nucleoporin 188)
- LAX1 (lymphocyte transmembrane adaptor 1)
- POU4F3 (POU class 4 homeobox 3)
- NPRL3 (NPR3 like, GATOR1 complex subunit)
- CDC25B (cell division cycle 25B)
- EBP (EBP cholestenol delta-isomerase)
- DICER1 (dicer 1, ribonuclease III)
- NR4A2 (nuclear receptor subfamily 4 group A member 2)
- HDAC6 (histone deacetylase 6)
- COPS7B (COP9 signalosome subunit 7B)
- NRF1 (nuclear respiratory factor 1)
- AMDHD2 (amidohydrolase domain containing 2)
- KNG1 (kininogen 1)
- CACNB1 (calcium voltage-gated channel auxiliary subunit beta 1)
- CTNNAL1 (catenin alpha like 1)
- UGGT1 (UDP-glucose glycoprotein glucosyltransferase 1)
- AICDA (activation induced cytidine deaminase)
- ZNHIT3 (zinc finger HIT-type containing 3)
- EHMT1 (euchromatic histone lysine methyltransferase 1)
- KAZALD1 (Kazal type serine peptidase inhibitor domain 1)
- DBH (dopamine beta-hydroxylase)
- GABRG2 (gamma-aminobutyric acid type A receptor subunit gamma2)
- PIGF (phosphatidylinositol glycan anchor biosynthesis class F)
- PSMB10 (proteasome 20S subunit beta 10)
- ARID4A (AT-rich interaction domain 4A)
- SPICE1 (spindle and centriole associated protein 1)
- ZNF79 (zinc finger protein 79)

Gene set: CPC005 A375 6H-geldanamycin-10.0
